Organism: Homo sapiens
Source: Enrichr library LINCS L1000 Chem Pert
Set type: genes differentially expressed after treatment with a drug or compound
Resource: https://clue.io/

Up-regulated or higher (63):
ALOX5AP, ATP9A, BEX1, BZW2, C14orf132, CCNG2, CD24, CLDN10, CP, CPS1, CRISP3, CYB5R2, CYBA, CYP4B1, DEFB1, ELANE, ELF3, ERBB2, ERBB3, FCGBP, FOXO4, GABRP, GLRX, GRHPR, HGD,
HPGD, IFI44L, IRS2, KAZN, KRT7, LCN2, LOC100505650, LY75, MAOA, MAOB, MFAP3L, MFAP5, MMP7, MS4A3, MTSS1, MVP, NAV2, NDRG2, NFIB, OAS1, PDZK1IP1, RARRES1, RNASE2, RNASE3, S100P,
SLC34A2, SLPI, SOX4, SPINK1, TACSTD2, TCN1, TNFSF10, TSPAN3, TSPO, TUBA1A, VAT1, WDTC1, WFDC2

Down-regulated or lower (39):
ACP5, ALOX15B, AREG, ARL4C, ARPP19, CAV1, CD36, CD9, COL5A2, EFEMP1, EFNB2, EGFR, EGR3, FABP5, FHL1, FN1, FOSL1, IFRD2, IGFBP5, IGLL1, LEF1, LOXL2, MYBPC1, NEB, NELL2,
ODC1, P2RX5, PAK1IP1, PDLIM1, PGC, PHLDA1, POLE2, PRF1, PRKCH, SERPINE2, SHC1, TFRC, TGFB1, TRBC1

Set: LJP008 HT29 24H-dasatinib-3.33
